Organism: Homo sapiens
Source: Harmonizome dataset LINCS L1000 CMAP CRISPR Knockout Consensus Signatures
Set type: gene perturbation
Association: gene-gene associations by differential expression of gene A following perturbation of gene B
Measurement: gene expression by L1000 assay

Increased expression (249):
SUB1, DNAJA3, TXNDC9, TPSAB1, NIBAN1, TPD52, JCHAIN, RTN2, LGALS1, REEP1, RPS6KA5, POLE2, SEMA3C, EIF4G1, IGFBP5, TNC, TMT1A, PDLIM3, MYH11, CD163, PMP22, LRIG1, FOXF1, LTBP1, OIP5,
MFAP4, PIGB, CPVL, CXCL14, DIO2, SLC38A1, RNASE1, NUCKS1, DLGAP5, TBC1D9B, NUSAP1, SERPINF1, DPYSL3, VBP1, ZBTB18, F13A1, CDCA4, C1R, PTCH1, PLTP, MNAT1, PRC1, NFIC, CD209, CCNF,
CFD, PLN, NINJ2, RERE, CCL19, KIF14, FBLN1, CCL18, PTP4A2, ACTC1, ENO2, SKP2, TBC1D9, SPARCL1, CENPE, SETBP1, GATA2, ATP11B, AGR2, MCM6, PARP2, DES, CTSZ, CCP110, CXCL9,
IGF1, CSF2RB, MFHAS1, CLC, KCND3, CD302, ICMT, EMP3, CPA3, LAMP2, PWP1, TACC1, LIMCH1, ERGIC2, SLC1A3, PRDX2, LPAR1, MB, TSPYL5, SLC29A1, CFH, CHKB, CIT, PCDH17, MAN2A1,
BUB1, CILP, MYBPC1, UBL4A, ITPRID2, MTRR, AFG2B, CISH, HOXA11, ENO3, PRIM1, CCL13, PPARG, KLHL23, H1-0, TYROBP, HMGB3, AZF1, HAT1, TTK, CYP2B6, ATP2A2, CEP55, C2CD5, CHN1,
ITM2A, FKTN, NR3C1, SLC24A3, TMEM165, HNRNPA3, NEMP1, HDC, COL3A1, CKAP2, KPNA6, SERPING1, NR2F2, C1QB, PDGFRL, FBXW2, SPDL1, KIF5B, PPP1R2, RBFOX2, GTSE1, NCAPD3, FMO3, DUSP7, HSPA14,
ZEB1, ANXA6, KLF13, NAT1, MPZL2, TNFAIP2, CGA, IGHMBP2, RTF1, PER3, ELOVL5, MDFIC, CST3, TFF3, SHOX2, NFIB, EFEMP1, SRC, XK, SCUBE2, TMEM45A, SRP9, USP48, PBX1, SH3BGRL,
KANK2, RAD23B, PSIP1, FEM1B, ZZEF1, ASPM, TMEM70, ELN, CCNC, FOXM1, NUP37, SVIL, NRGN, PBK, FXYD1, FAM234B, SACM1L, PPA2, HOXC6, TMEM109, SLC7A8, ECT2, ANGEL2, ARMC8, C1QA,
RESF1, ITGB3BP, MAP7, FCER1G, FUT8, FGL2, SNX4, COL4A5, CADM1, OLFM1, YWHAE, PYGM, MFAP1, BRD3, EPHB2, CDK17, KCTD5, MYL11, DPYD, CDC42EP4, CISD1, CASQ2, PPP1R12A, FEZ2, EP300,
FANCI, GPC3, HSD11B1, RMI1, PURA, PIAS1, CADPS2, PTPN11, CBX3, FNBP1, PTPN13, MS4A6A, UBP1, SMC2, NRN1, POPDC3, LMNB2, POLE, CCNB1, CENPU, DNMT1, THOC2, CDC7, NNT

Decreased expression (250):
HSPA1A, THBS2, BAMBI, INAVA, VNN1, CXCL8, VDAC1, AKAP12, EPCAM, MVP, COG7, PCK1, ETFB, KLF6, CDH1, F2RL1, INHBA, DSP, CCN2, EDN1, KRT19, ABLIM1, DMTF1, CXADR, IGLL1,
MAL, POLR2D, SERPINB2, FOSL2, EFNA1, HSPA6, ZNF331, COL11A1, MUC5AC, CCL20, PROM1, TCTA, IVNS1ABP, DNTT, TFPI2, NDRG1, RAI14, NPIPB3, HSPB1, EXT1, NR4A2, ALDH5A1, DNAJB1, SERPINA1, CXCL5,
CAMK2N1, EZR, MME, RPS4Y1, CEMIP, LCN2, NEDD9, GCNT3, IRS2, NEU1, TUBB2A, LGALS4, CRYAB, SERPINA5, GABRP, CXCL2, ACTA2, BEX4, DKK1, NQO1, GPX3, ARMCX1, CHAC1, BEX1, TIMP2,
MDK, CLDN10, MUC16, ID3, TP53I3, FTH1, VPREB1, SP100, HGD, SIK1, KRT18, IFI27, SCGB2A1, RELB, SHC1, TACSTD2, ASS1, AZGP1, SLC25A6, GALNT14, GULP1, HDAC9, AOC1, AHNAK2, RNF128,
LPAR6, SGCG, RGCC, DEFB1, PPFIBP2, ATF3, MYRF, ECM1, RALA, MSMB, KRT14, FABP4, S100A10, PPP1R15A, GLRX, STX3, IFI6, SERPINB6, SERPINB1, GPR137B, CDKN1A, PLLP, RARRES1, MIA, NOX4,
KLF2, UCHL1, ZNF83, EPS8L2, CD52, IL1B, PITX3, RCAN1, SLC18A1, CLDN7, RNASET2, ANXA11, TMEM230, PHLDA2, FMO1, GMDS, RHOBTB1, CSTA, KL, SPINT2, COX4I1, TOX, CEACAM1, ELF3, PRAME,
CHST15, COCH, MICAL1, TUBB2B, RAB11FIP1, POSTN, MAGEH1, GOLT1B, EGR2, SMAD3, SH3BGRL3, RCBTB2, OCRL, ESM1, TSPAN8, LZTS3, PLEKHB1, MYH10, PRKCA, MEN1, BAG3, USP18, OPN3, H2AC6, THBS1,
P4HA2, S100P, PDZK1, TGIF1, SGK1, CES1, KCNJ16, CD55, OGA, POU4F1, SOX10, TNFRSF21, PPFIBP1, DPP4, USP9Y, CX3CL1, PCNA, ADD3, S100A14, HMOX1, UBFD1, EIF5A, PDK4, ALOX5AP, VGLL4,
SLC6A14, AAMDC, BBOX1, GRB7, SLC12A7, HBEGF, PLEKHM1, TM4SF1, ISYNA1, RRAGD, HSP90B2P, GALC, H1-2, UFC1, ISG20, PDE4B, SH3YL1, DDT, TNFRSF10B, IFT20, SLC67A1, FXYD2, CYP27B1, CIAO2B, CYP3A5,
CTBP2, FLI1, RNF125, PPIB, NR0B1, SH3TC1, SLC4A4, EIF2S3, ARPC1B, ABCG2, PEG10, CLEC2D, NRCAM, VAMP8, SLC2A3, TSPAN3, ADAM10, BTF3P11, OLR1, FGB, THBS3, LAMB1, PPP1R9A, RRS1, MGAM

Gene set: LATS1
large tumor suppressor kinase 1. The protein encoded by this gene is a putative serine/threonine kinase that localizes to the mitotic apparatus and complexes with cell cycle controller CDC2 kinase in early mitosis. The protein is phosphorylated in a cell-cycle dependent manner, with late prophase phosphorylation remaining through metaphase. The N-terminal region of the protein binds CDC2 to form a complex showing reduced H1 histone kinase activity, indicating a role as a negative regulator of CDC2/cyclin A. In addition, the C-terminal kinase domain binds to its own N-terminal region, suggesting potential negative regulation through interference with complex formation via intramolecular binding. Biochemical and genetic data suggest a role as a tumor suppressor. This is supported by studies in knockout mice showing development of soft-tissue sarcomas, ovarian stromal cell tumors and a high sensitivity to carcinogenic treatments. Two protein-coding transcripts and one non-protein coding transcript have been found for this gene. [provided by RefSeq, Jul 2012] (NCBI Entrez Gene Database, 9113)
Link: https://ncbi.nlm.nih.gov/gene/9113
